Organism: Homo sapiens
Source: Enrichr library LINCS L1000 Chem Pert
Set type: genes differentially expressed after treatment with a drug or compound
Resource: https://clue.io/

Up-regulated or higher (150):
CYBB, XIST, ADD3, ANO10, CYBA, RELN, COL6A1, SLC16A7, PLIN1, ZSCAN18, SPARCL1, CP, RHOBTB3, LGALS3, EFNB2, FAM8A1, MXRA7, VTCN1, CRYBG3, PDGFRA, COL5A2, PLPPR4, EPHX1, REEP5, ZIC1,
DHRS2, FRY, SH3BGR, PLOD2, CLU, DAB2, MATN2, GPNMB, PCYOX1, PEG3, PECR, SFRP4, MEF2C, SERPINA1, DEFB1, CDH11, DNTT, TRAK2, MYLK, SDC2, ME1, SPON1, IGFBP3, G0S2, GAS7,
TCF4, PTN, BBX, PRKCI, IGFBP5, SC5D, TBC1D9, ZFPM2, PDZD2, CILP, RNASET2, HILPDA, LEPROT, SERPINF1, PLPP3, THBS4, ASAP2, HMOX1, ERBB4, PTGS1, SH3BP5, AKAP9, CEP70, TMEM45A, NFKB2,
MXRA5, ACKR3, TWIST1, NQO1, CFI, MXI1, ANGPTL2, PRKAR2B, MAMLD1, F13A1, THY1, EIF5A, CHI3L1, SERPINA3, RBP4, H1-2, ATG12, RHOQ, GNAI1, APPBP2, GPRC5B, TSPAN7, PCK1, GSTM3, TF,
SULF1, MAN1C1, IFITM1, CPE, TPGS2, MBP, BPHL, ALDH5A1, OPTN, TTC3, IL1R1, BLNK, DIRAS3, P4HA1, PIK3R3, KCTD12, COL11A1, SELENOP, LYN, GUCY1B1, OSMR, NOTCH3, ATP2B1, CDH3, ASPN,
CAP2, ENPP2, GOLIM4, TYROBP, TIMP3, ZC2HC1A, DOK5, AKAP12, LRRC17, ALDH6A1, LTBP1, TPSAB1, BACE2, PLBD1, SST, GPX3, ITGAV, STC1, ZNF91, PTPRC, FHL1, QPRT, VWA5A, ATXN1, ID4

Down-regulated or lower (71):
- ALCAM (activated leukocyte cell adhesion molecule)
- ARHGEF2 (Rho/Rac guanine nucleotide exchange factor 2)
- ATP6V1D (ATPase H+ transporting V1 subunit D)
- BAG3 (BAG cochaperone 3)
- BASP1 (brain abundant membrane attached signal protein 1)
- BUB3 (BUB3 mitotic checkpoint protein)
- CCNA2 (cyclin A2)
- CCT3 (chaperonin containing TCP1 subunit 3)
- CDC20 (cell division cycle 20)
- CDK1 (cyclin dependent kinase 1)
- CHGB (chromogranin B)
- CLTA (clathrin light chain A)
- COTL1 (coactosin like F-actin binding protein 1)
- CSE1L (chromosome segregation 1 like)
- CYCS (cytochrome c, somatic)
- DDIT4 (DNA damage inducible transcript 4)
- DNAJA1 (DnaJ heat shock protein family (Hsp40) member A1)
- DNAJB1 (DnaJ heat shock protein family (Hsp40) member B1)
- DPYSL2 (dihydropyrimidinase like 2)
- FABP5 (fatty acid binding protein 5)
- FOSL1 (FOS like 1, AP-1 transcription factor subunit)
- FXYD3 (FXYD domain containing ion transport regulator 3)
- GCH1 (GTP cyclohydrolase 1)
- GLOD4 (glyoxalase domain containing 4)
- HSP90AA1 (heat shock protein 90 alpha family class A member 1)
- HSPA1A (heat shock protein family A (Hsp70) member 1A)
- HSPA8 (heat shock protein family A (Hsp70) member 8)
- HSPH1 (heat shock protein family H (Hsp110) member 1)
- IMPDH2 (inosine monophosphate dehydrogenase 2)
- ITGA6 (integrin subunit alpha 6)
- JADE2 (jade family PHD finger 2)
- KIF14 (kinesin family member 14)
- KLF4 (KLF transcription factor 4)
- KPNA2 (karyopherin subunit alpha 2)
- KRT15 (keratin 15)
- KRT23 (keratin 23)
- KRT7 (keratin 7)
- LBR (lamin B receptor)
- MAFF (MAF bZIP transcription factor F)
- MELK (maternal embryonic leucine zipper kinase)
- MKI67 (marker of proliferation Ki-67)
- MKNK2 (MAPK interacting serine/threonine kinase 2)
- MRPS16 (mitochondrial ribosomal protein S16)
- MSMB (microseminoprotein beta)
- MTHFD2 (methylenetetrahydrofolate dehydrogenase (NADP+ dependent) 2, methenyltetrahydrofolate cyclohydrolase)
- NOP56 (NOP56 ribonucleoprotein)
- OPN3 (opsin 3)
- PCNA (proliferating cell nuclear antigen)
- PLK1 (polo like kinase 1)
- PSMG1 (proteasome assembly chaperone 1)
- PTPRK (protein tyrosine phosphatase receptor type K)
- SDC4 (syndecan 4)
- SERPINB5 (serpin family B member 5)
- SFN (stratifin)
- SLIRP (SRA stem-loop interacting RNA binding protein)
- SLPI (secretory leukocyte peptidase inhibitor)
- STOML2 (stomatin like 2)
- SUV39H1 (SUV39H1 histone lysine methyltransferase)
- TAGLN2 (transgelin 2)
- TIMM9 (translocase of inner mitochondrial membrane 9)
- TIPARP (TCDD inducible poly(ADP-ribose) polymerase)
- TUBA4A (tubulin alpha 4a)
- TXLNA (taxilin alpha)
- TXN (thioredoxin)
- TYMS (thymidylate synthetase)
- UBE2C (ubiquitin conjugating enzyme E2 C)
- UBE2S (ubiquitin conjugating enzyme E2 S)
- USP22 (ubiquitin specific peptidase 22)
- VAPB (VAMP associated protein B and C)
- VGLL4 (vestigial like family member 4)
- WEE1 (WEE1 G2 checkpoint kinase)

Gene set: LJP006 MCF10A 24H-alvocidib-10
